GSE227891_5_v_3_ethanol_mouse
Mus musculus (genes given as human orthologs), Harmonizome dataset RummaGEO Drug Perturbation Signatures

astrocyte control trap cortex cell line primary culture b6 fvb tg(aldh1l1 egfp/rpl10a)jd130htz/j fraction (translating rna) vs astrocyte ethanol input cortex cell line primary culture b6 fvb tg(aldh1l1 egfp/rpl10a)jd130htz/j fraction (RummaGEO, )

Study: GSE227891
Link: https://rummageo.com/term-search?q=GSE227891
Set type: drug perturbation
Association: gene-drug perturbation associations by differential expression of gene following drug perturbation
Measurement: gene expression by RNA-seq

Increased expression (1274):
ABCA7, ABCC3, ABCC5, ABHD14B, ABHD17C, ABRACL, ACER3, ACOD1, ACSL1, ACVRL1, ADAM15, ADAM8, ADAMTSL5, ADGRA2, ADGRE1, ADI1, ADSS1, AGPAT1, AGPAT2, AGPAT4, AHNAK, AIDA, AIG1, AKAP10, ALCAM,
ALDH1A3, ALDH3A1, ALG10, ALOX5AP, AMMECR1, AMZ2, ANAPC5, ANG, ANKH, ANKRD13B, ANKRD40, ANO6, ANPEP, ANTXR2, ANXA1, AOAH, AOPEP, AP1AR, AP3S1, APBB1IP, APCDD1, APH1A, APPL2, ARAP2, AREG,
ARF4, ARFGEF1, ARHGAP10, ARHGAP24, ARHGAP30, ARHGAP45, ARHGAP9, ARHGDIB, ARL1, ARL13B, ARL2BP, ARL4A, ARL5A, ARL5B, ARL5C, ARLN, ARMC10, ARPC1A, ARPC1B, ARPC5, ARRDC3, ARSJ, ASAH1, ASDURF, ATF1,
ATF5, ATMIN, ATP1A3, ATP1B3, ATP2B1, ATP2C1, ATP5MG, ATP5MJ, ATP8A1, ATP8B2, ATP8B4, ATXN3, AXL, AZIN2, B3GAT3, B4GALNT1, B4GALT1, B4GALT2, BAIAP2L2, BCAP29, BCAT2, BCL2L11, BCL3, BEND6, BGN,
BIN2, BLNK, BLOC1S2, BLVRB, BMAL2, BMI1, BMP3, BMP4, BOK, BPNT2, BRD10, BRI3, BTBD6, BTF3, BTG1, BTG2, BTG3, BTK, C12orf75, C15orf61, C16orf89, C19orf33, C19orf38, C1D, C1GALT1,
C1QA, C1QB, C1QC, C1QTNF12, C3AR1, C3orf38, C5AR1, CA13, CACFD1, CACNA1H, CAMK2N1, CAMK2N2, CAPN1, CARD10, CARD19, CARMIL3, CASP6, CAV2, CAVIN2, CBFA2T3, CBFB, CCDC163, CCL22, CCM2, CCN3,
CCNG1, CCNG2, CCNI, CCNY, CCNYL1, CCT4, CD109, CD14, CD164, CD180, CD1D, CD24, CD2AP, CD300A, CD33, CD36, CD37, CD48, CD52, CD53, CD55, CD68, CD72, CD80, CD82,
CD83, CD84, CD9, CDC25B, CDH13, CDK19, CDKL2, CDO1, CEBPA, CENPB, CEP83, CERS5, CERT1, CFP, CHCHD5, CHIC2, CHP1, CHPT1, CHRM1, CHST1, CHST12, CISD2, CLDN1, CLEC12A, CLEC4D,
CLEC4E, CLEC5A, CLIC5, CLIC6, CLK2, CLN5, CLPTM1L, CMC1, CMKLR1, CMPK1, CMTM7, CMTM8, CNEP1R1, CNIH1, CNOT6, CNOT7, CNPY1, COA5, COL15A1, COL1A1, COL2A1, COL3A1, COL6A1, COL8A2, COLEC12,
COMMD8, COPS2, CORO1A, COX20, COX7A2L, CPED1, CREBL2, CREG1, CRLF1, CRLF3, CSF1R, CSF2RB, CSGALNACT1, CSGALNACT2, CSNK1G2, CSRP2, CTDNEP1, CTDP1, CTDSP1, CTHRC1, CTSC, CTSS, CTXN1, CXCR4, CYBB,
CYP1B1, CYP2S1, CYP39A1, CYTH3, CYTH4, DAND5, DAP, DCHS1, DCN, DCP1B, DCUN1D3, DDIT3, DDX50, DEDD, DENND6A, DESI2, DGKA, DIPK1A, DISP1, DKK2, DKK3, DNAJB13, DNAJC10, DNAJC14, DNAJC25,
DNM1, DOCK8, DOK3, DPM2, DPY19L1, DPY30, DRAM1, DUSP10, DYNLL1, DYRK2, DZIP1, E2F4, EBAG9, EBP, ECE1, ECM2, ECPAS, EDEM2, EDIL3, EEA1, EEF1A1, EEF1B2, EEF1G, EEF2, EEIG2,
EFNA3, EHBP1L1, EI24, EID1, EIF2A, EIF3E, EIF3F, EIF3H, EIF3K, EIF3L, EIF3M, EIF4B, ELF1, ELF4, ELL2, ELMOD2, EMP1, EMP3, EN1, EN2, ENG, ENPP2, ENTPD5, EOGT, EPC2,
EPG5, EPHA3, EPHA7, EREG, ERO1B, ESPN, ESYT1, ESYT2, ETS2, EVA1C, EVI2A, EVL, EXOC5, EYA2, EYA4, FAABTP, FAAH, FABP3, FABP5, FAM114A1, FAM117A, FAM149A, FAM174A, FAM180A, FAM76A,
FAM76B, FAU, FBN1, FBN2, FBXL14, FBXL16, FBXL3, FBXL4, FBXO45, FBXW2, FCER1G, FCGRT, FCRL2, FERMT3, FFAR4, FGF7, FGFR1OP2, FGFR2, FLRT2, FLVCR2, FMNL3, FOXA1, FOXA2, FOXD2, FOXP1,
FOXP2, FPR1, FPR2, FRRS1, FRS3, FST, FSTL3, FTH1, FTL, FUNDC2, FXYD5, FYB1, FZD6, FZR1, GABARAP, GADD45A, GALNT1, GAP43, GAS2L1, GATA6, GATAD1, GCLC, GCNT1, GDPD2, GEMIN7,
GFRA2, GFRA4, GGH, GGPS1, GHRL, GJB3, GJD3, GLB1, GLIPR1, GLRB, GLT8D1, GLT8D2, GMIP, GMNN, GNA12, GNAI3, GNAS, GNG10, GNG11, GNG5, GNPNAT1, GNPTAB, GOLGB1, GOLM1, GOLPH3,
GPC1, GPNMB, GPR153, GPR176, GPR31, GPR65, GPR84, GPSM2, GPSM3, GRB10, GRK5, GSN, GSR, GSTO1, GTF2A2, GTF3A, GUSB, GYPC, H1-0, HBP1, HCK, HCLS1, HDAC11, HEBP2, HECA,
HERPUD1, HEXB, HGSNAT, HHAT, HHEX, HID1, HINT3, HMG20A, HMGA2, HMGCS2, HMGN1, HMGN2, HOPX, HPGDS, HPSE, HRCT1, HS6ST2, HSCB, HSD17B11, HTR1B, HVCN1, IDNK, IDS, IFNAR1, IFNGR2,
IFT25, IFT46, IGBP1, IGF1, IGF2BP2, IGF2BP3, IGSF6, IKZF1, IL10RA, IL10RB, IL1A, IL1B, IL2RG, IL33, ING1, ING2, INPP5D, INSIG1, INTS6L, IRAK1BP1, IRAK3, IRF2BP2, IRF5, IRF8, IRX1,
IRX2, IRX3, ISYNA1, ITGAL, ITGAM, ITGB2, ITGB3, ITGB4, ITGBL1, ITIH2, ITPR3, JDP2, JOSD1, JUP, KAZALD1, KCNAB1, KCNE3, KCNS3, KCTD12, KCTD2, KDELR1, KDELR3, KDSR, KIAA1191, KITLG,
KIZ, KLF11, KLF13, KLF3, KLF4, KLF5, KLF6, KLF7, KMT5A, KREMEN1, KXD1, LAD1, LAMA4, LAMB1, LAMP2, LAMTOR1, LAPTM5, LCOR, LCORL, LCP1, LCP2, LDLRAP1, LEPROT, LEPROTL1, LGMN,
LHFPL1, LHX8, LIMD2, LINGO1, LIPA, LITAF, LMO7, LMX1B, LOC107985101, LOX, LPIN1, LPL, LRATD2, LRBA, LRCH4, LRIG3, LRRC25, LRRC28, LST1, LTBP4, LURAP1L, LY86, LY9, LYPLA1, LYSET,
LYSMD3, MAGT1, MAML3, MAMLD1, MAN1C1, MAOA, MAP1LC3B, MAP3K10, MAP3K3, MAPK3, MARCHF2, MARCKSL1, MARCO, MARF1, MARVELD1, MASP1, MATK, MATN2, MAZ, MBD2, MBOAT1, MBP, MBTD1, MBTPS1, MCFD2,
MCOLN2, MDM4, ME1, MECOM, MEDAG, MEGF9, MEIS3, METAP1D, METTL9, MEX3D, MFSD1, MFSD11, MGARP, MGAT4B, MGP, MGST3, MICAL2, MIER1, MILR1, MINDY1, MINPP1, MKNK2, MLLT3, MMP12, MMP13,
MMP2, MOSMO, MPPE1, MPST, MPZL1, MRC2, MRPL30, MS4A7, MSANTD2, MSL2, MSR1, MSX1, MTA1, MTOR, MTUS1, MXI1, MYLIP, MYO1F, MYO5A, MYO5C, MYO7A, MZT1, N4BP2L1, NAB1, NACA,
NAMPT, NATD1, NBEAL1, NBL1, NCF1, NCF2, NCF4, NCK2, NCKAP1, NCKAP1L, NCOA3, NDUFA6, NET1, NFATC3, NFATC4, NGEF, NICN1, NINJ1, NIPAL1, NKAIN1, NKIRAS2, NKTR, NME4, NNMT, NOP53,
NOSTRIN, NOVA1, NOX4, NPB, NPC2, NPTN, NPY1R, NRAS, NRP1, NRP2, NSA2, NUDT14, NUPR1, OGA, OGFOD3, OLFML2A, OLFML2B, OLFML3, OSBPL8, OSGIN2, OXA1L, OXSR1, P2RX4, P2RY14, P3H4,
P4HA3, PABIR1, PABPC1, PALD1, PALMD, PAMR1, PAN3, PARP6, PARVG, PAX9, PBX2, PCBP2, PCDH18, PCDH19, PCED1B, PCGF2, PCGF3, PCMTD1, PCMTD2, PCOLCE, PDE8A, PDGFRB, PDS5A, PDS5B, PEG10,
PENK, PER3, PF4, PFDN5, PGAP2, PGAP6, PGM2L1, PGRMC1, PHLDA1, PI4K2B, PIGM, PIGP, PIGS, PIGV, PIK3AP1, PIK3CG, PILRA, PKIA, PKIG, PLAC9, PLCB1, PLD4, PLEK, PLEKHA1, PLEKHA3,
PLEKHA5, PLEKHA8, PLEKHF2, PLP2, PLPP5, PLPP6, PMEPA1, PMP22, PODXL2, POFUT2, POGLUT3, POLD4, POLR1C, POLR1D, POLR2M, POLR3GL, POU3F4, PPFIBP2, PPL, PPM1M, PPP1R14C, PPP1R2, PPP1R9B, PPP2R5C, PRCP,
PRDX1, PRELID1, PRELID3B, PRKAR2B, PRKG1, PRKG2, PROCR, PROS1, PRPF39, PRRX1, PRRX2, PRSS12, PRSS35, PRXL2C, PSEN1, PSMA1, PSME4, PSTPIP2, PTGER4, PTGES, PTGR3, PTGS2, PTP4A3, PTPN3, PTPN6,
PTPN7, PTPRC, PTPRU, PUS10, PWWP2A, PWWP2B, PXDN, PYGL, QSER1, QTMAN, R3HDM2, R3HDM4, RAB3B, RAB6A, RAC2, RACK1, RAD52, RAI2, RALGDS, RAP1B, RAP2C, RARRES1, RASA4, RASGEF1B, RASSF9,
RBM7, RBMS2, RBP4, RCOR1, REEP1, REEP3, RELL1, RERG, RETREG2, REV1, RFLNA, RFLNB, RFNG, RFX7, RGMB, RGS1, RGS10, RGS17, RGS2, RHOB, RHOG, RHOQ, RIC8B, RIN2, RIPK4,
RMI1, RMND5A, RNASE4, RNF10, RNF11, RNF115, RNF128, RNF13, RNF138, RNF149, RNF166, RNF217, RNF24, RNF26, RNF38, RNFT1, ROR2, RP9, RPL11, RPL12, RPL13, RPL13A, RPL14, RPL15, RPL17,
RPL18, RPL18A, RPL19, RPL21, RPL22, RPL22L1, RPL23, RPL23A, RPL24, RPL26, RPL27, RPL27A, RPL28, RPL29, RPL3, RPL30, RPL31, RPL32, RPL34, RPL35, RPL35A, RPL36, RPL36A, RPL36AL, RPL37A,
RPL38, RPL39, RPL4, RPL41, RPL6, RPL7, RPL7A, RPL8, RPL9, RPLP0, RPLP1, RPLP2, RPS10, RPS11, RPS13, RPS14, RPS15, RPS15A, RPS16, RPS17, RPS18, RPS19, RPS2, RPS20, RPS21,
RPS23, RPS24, RPS25, RPS26, RPS27L, RPS28, RPS29, RPS3, RPS3A, RPS4X, RPS5, RPS6, RPS6KA3, RPS7, RPS8, RPS9, RPSA, RSF1, RTL3, RTRAF, RUNX1, RYK, S100A4, S100A6, SAMD10,
SAR1A, SASH3, SAV1, SCARA3, SCARA5, SCARB1, SCARB2, SCN7A, SCPEP1, SDC1, SDF2L1, SDHAF3, SELENOK, SELENOP, SELENOT, SELPLG, SEMA3A, SEMA3D, SEMA4C, SEPHS2, SEPTIN5, SERF1B, SERINC5, SERP1, SERPINI1,
SERTAD4, SESN1, SFXN1, SGPP1, SH2D4A, SH3BGRL3, SH3RF1, SHC1, SIGMAR1, SIVA1, SIX5, SKAP2, SLA, SLAMF7, SLAMF9, SLC10A7, SLC11A1, SLC15A3, SLC15A4, SLC16A10, SLC16A3, SLC16A6, SLC25A23, SLC25A36, SLC25A37,
SLC25A51, SLC26A1, SLC26A11, SLC26A2, SLC29A1, SLC30A4, SLC35E3, SLC35H1, SLC37A3, SLC38A10, SLC40A1, SLC48A1, SLC66A3, SLC71A1, SLC7A11, SLC7A2, SLC7A7, SLC8A2, SLC8B1, SLCO4A1, SLIT2, SLPI, SLX1A, SMAD4, SMIM10L1,
SMIM13, SMIM15, SMO, SNN, SNRNP25, SNRPF, SNX20, SNX24, SOCS5, SOCS6, SOX13, SPACA6, SPART, SPAST, SPI1, SPINT2, SPON2, SPP1, SPRED1, SREK1IP1, SRGN, SRP19, SRP9, SRPRA, SRR,
SRXN1, SSR3, SSR4, ST3GAL4, ST6GALNAC6, STAB1, STARD10, STARD3, STARD3NL, STARD9, STBD1, STC1, STMP1, STOM, STRADB, STX16, STYX, SULF1, SUPT4H1, SURF4, SUZ12, SVBP, SYK, SYPL1, TAB2,
TAF1D, TAF5L, TAFA2, TAGAP, TARM1, TBC1D20, TBCA, TBX18, TBXAS1, TCEA3, TEAD2, TENM3, TENT2, TENT4B, TET2, TFPI2, TGFA, TGFB1, TGFBI, TGFBR1, TGFBR2, TGFBR3, THAP12, THBD, THBS2,
THEMIS2, THSD7A, TIFAB, TIMM8B, TINAGL1, TIPARP, TIPE2, TLCD1, TLE2, TLE5, TLE6, TLK1, TLR1, TLR4, TLR8, TM2D1, TM4SF1, TM7SF3, TMA7, TMCC2, TMED2, TMED7, TMEFF1, TMEM100, TMEM106B,
TMEM106C, TMEM109, TMEM117, TMEM119, TMEM123, TMEM134, TMEM158, TMEM167A, TMEM170B, TMEM18, TMEM192, TMEM218, TMEM234, TMEM263, TMEM266, TMEM38B, TMEM50A, TMEM50B, TMEM64, TMEM86A, TMF1, TMSB10, TMTC3, TMTC4, TMX1,
TNF, TNFAIP3, TNFRSF1B, TNFSF12, TNFSF9, TNS2, TOMM20, TP53I11, TP53INP1, TPBG, TPCN1, TPD52, TPPP3, TRAF4, TRAF6, TRAM1, TRAPPC10, TRAPPC6B, TREM2, TRH, TRIB2, TRNP1, TRPM4, TRPT1, TRPV2,
TRPV4, TSC22D1, TSC22D2, TSHZ1, TSHZ3, TSPAN14, TSPAN17, TSPAN5, TTC7A, TTC7B, TTLL3, TTR, TUFT1, TUSC2, TWSG1, TXNDC11, TXNDC16, TXNDC17, TYRO3, TYROBP, UAP1, UBALD2, UBE2B, UBE2D1, UBE2D3,
UBE2E3, UBE2G1, UBE2Q2, UBE2R2, UBL3, UBTD2, UBXN2A, UCP2, UGCG, UHRF2, ULK2, UNC13C, UPK1B, UPP2, UQCC2, UQCRH, USE1, USF2, USF3, USP1, USP3, USP34, UST, VAMP5, VAV1,
VCAN, VEGFB, VILL, VLDLR, WAS, WASF1, WBP1, WBP1L, WDR55, WDSUB1, WFDC1, WIF1, WNT10A, WNT5A, WNT6, WTIP, XBP1, XPA, YAF2, YBX1, YBX3, YEATS4, YOD1, YPEL1, YPEL2,
YPEL3, ZBED3, ZBTB1, ZCCHC7, ZCRB1, ZDHHC1, ZDHHC20, ZEB2, ZFAND6, ZFHX3, ZFP36L2, ZFPM1, ZNF287, ZNF3, ZNF362, ZNF365, ZNF496, ZNF503, ZNF511, ZNF524, ZNF532, ZNF575, ZNF597, ZNF706

Decreased expression (1608):
AAGAB, AAK1, AARS1, ABAT, ABCD3, ABCE1, ABCF1, ABCF2, ABCF3, ABHD10, ABHD2, ABHD4, ABLIM1, ACACA, ACAD11, ACAD9, ACADVL, ACAT1, ACLY, ACO1, ACOT11, ACOX1, ACSBG1, ACSL6, ACSS1,
ACSS2, ACTA2, ACTB, ACTR1A, ACTR1B, ADAM22, ADAM23, ADAMTS1, ADAMTS14, ADAMTS5, ADAMTSL1, ADCY1, ADD1, ADD3, ADGRG1, ADGRL1, ADH5, ADM, ADORA1, ADRM1, AEN, AFAP1L2, AFG3L2, AGAP1, AGFG2,
AGGF1, AGO2, AGRN, AGTPBP1, AGTRAP, AHCYL1, AHCYL2, AHNAK2, AIFM1, AJUBA, AK5, AKAP5, AKAP6, AKR1B1, ALAS1, ALDH1B1, ALDH1L1, ALDH4A1, ALDH7A1, ALDOA, ALDOC, ALYREF, AMOTL1, AMOTL2, AMPD2,
AMT, ANAPC2, ANAPC7, ANK2, ANKRD27, ANP32A, ANP32E, ANXA11, ANXA3, ANXA5, ANXA6, ANXA7, AP2B1, AP3B2, APBA2, APBB1, APEX2, APMAP, APOE, AQP4, AREL1, ARF3, ARFGAP2, ARHGAP18, ARHGAP26,
ARHGAP35, ARHGEF1, ARHGEF12, ARHGEF18, ARHGEF26, ARHGEF37, ARHGEF40, ARHGEF7, ARL4C, ARMC5, ARMC6, ARMC9, ARMCX3, ARNT2, ARSB, ARSI, ARVCF, ASAP2, ASB3, ASCC2, ASH2L, ASL, ASPSCR1, ASRGL1, ASS1,
ASTN1, ATAT1, ATG3, ATG4C, ATG7, ATIC, ATP1A1, ATP1B1, ATP1B2, ATP2B4, ATP5F1A, ATP5F1B, ATP6V0A2, ATP6V1B2, ATP6V1E1, ATP7B, ATP9A, ATXN1, ATXN2, AZIN1, BABAM2, BACE1, BACE2, BAG4, BAZ1B,
BCAN, BCAR1, BCAR3, BCAS3, BCKDHA, BCO2, BCR, BEX2, BEX3, BIRC2, BIRC6, BMERB1, BMP6, BOC, BPNT1, BRD2, BRD8, BRIX1, BROX, BTBD1, BUB3, C18orf32, C18orf54, C1QL3, C2orf68,
C6orf47, CA5B, CABLES1, CAD, CADM1, CADM4, CADPS, CALCOCO1, CALD1, CALU, CAMKK2, CAMSAP1, CAP1, CAP2, CAPN2, CAPNS1, CAPRIN1, CARNS1, CASK, CASKIN1, CASKIN2, CASQ1, CASTOR2, CATIP, CAVIN1,
CAVIN3, CBL, CBR1, CBX4, CBX5, CBX6, CC2D1A, CCAR2, CCDC102A, CCDC136, CCDC137, CCDC157, CCDC184, CCDC8, CCDC80, CCDC86, CCDC88C, CCDC91, CCDC93, CCDC9B, CCHCR1, CCN5, CCND1, CCND2, CCS,
CCT3, CCT6A, CCT7, CCT8, CD2BP2, CD81, CDC42BPA, CDC42EP1, CDC42EP4, CDH11, CDH2, CDH26, CDH4, CDIP1, CDK11B, CDK5RAP2, CDK6, CDKL5, CDKN2B, CDS2, CDSN, CDV3, CELF1, CEMIP, CEND1,
CEP250, CEP41, CERS4, CFAP100, CFL1, CFLAR, CHADL, CHCHD10, CHD3, CHD4, CHD9, CHI3L1, CHMP2A, CHMP5, CHPF, CHPF2, CHRNB1, CHST11, CHST2, CHST7, CIAO3, CIAPIN1, CKAP5, CKB, CKMT1B,
CLASP1, CLIC4, CLIP2, CLPB, CLSPN, CLU, CLUH, CMTM4, CNDP2, CNIH4, CNN1, CNN2, CNN3, CNOT12, CNP, CNTF, CNTNAP2, COBL, COG4, COL18A1, COL23A1, COL4A1, COL5A2, COPA, COPB2,
COPE, COPG1, COPG2, COPS5, COPS6, COQ6, CORO1C, CORO7, CPE, CPLX2, CPLX4, CPPED1, CPSF1, CPT1C, CRB2, CREB3, CREB3L2, CRKL, CRNKL1, CRTC1, CRYGS, CRYM, CSMD1, CSNK2A1, CSPG4,
CSPG5, CSRNP1, CSTF2, CTF1, CTNNA1, CTNNA2, CTNNAL1, CTNNB1, CTNND1, CTNND2, CTPS1, CTR9, CTSB, CTTNBP2NL, CTU2, CTXND1, CUEDC1, CUL9, CWC22, CXCL14, CXXC1, CYB5B, CYBRD1, CYC1, CYP46A1,
DAAM2, DAG1, DAPP1, DARS1, DAZAP2, DBI, DBNDD2, DBNL, DCAF7, DCAF8, DCLK1, DCTD, DCTN1, DDAH1, DDAH2, DDB1, DDIT4L, DDR1, DDR2, DDX1, DDX17, DDX21, DDX23, DDX24, DDX27,
DDX39B, DDX42, DDX46, DDX47, DDX51, DDX54, DDX56, DENND2B, DGCR2, DGKG, DGLUCY, DHCR24, DHDH, DHRS1, DHX29, DHX30, DHX36, DHX37, DHX38, DHX9, DIP2C, DISP2, DKC1, DLAT, DLC1,
DLD, DLG3, DLG5, DLGAP5, DLST, DMD, DNAAF3, DNAJA1, DNAJA2, DNAJB14, DNAJB2, DNAJB5, DNAJB6, DNAJC11, DNAJC5, DNAJC8, DNAJC9, DNAL1, DNM2, DNMT1, DOHH, DOK5, DPP9, DPY19L3, DPYSL5,
DSTN, DTNA, DTX1, DUS3L, DUSP3, DVL3, DYNC1H1, DYNC1I2, DYNC1LI2, DYNC2I1, DYNC2LI1, DYSF, DZANK1, EBNA1BP2, ECD, ECHS1, ECSIT, EEIG1, EFCAB14, EFHD2, EFNB2, EFR3B, EFTUD2, EHBP1, EHD3,
EIF1AX, EIF2B4, EIF3A, EIF3B, EIF3J, EIF4A1, EIF4A3, EIF4E, EIF4G1, EIF4G3, EIF4H, EIF6, ELAC2, ELAPOR2, ELAVL1, ELP2, EMC2, EMC8, EML1, EML3, EML4, ENAH, ENDOD1, EPB41L2, EPB41L3,
EPHB2, EPHX2, EPN2, ERAL1, ERC1, ESF1, ETF1, ETV5, EWSR1, EXOC2, EXOC3, EXOC3L4, EXOC4, EXOC7, EXOSC10, EXTL1, EZR, FABP7, FADS1, FADS2, FAF1, FAM124A, FAM168A, FAM216A, FAM43A,
FAM50A, FAM53B, FARSA, FARSB, FASN, FBF1, FBL, FBXO2, FBXO21, FBXW8, FCHSD1, FERMT2, FEZ1, FEZ2, FGD3, FGF1, FGFR1, FGFRL1, FH, FHOD1, FIP1L1, FKBP4, FLII, FLOT1, FLYWCH1,
FMNL2, FMOD, FNBP1, FOSL2, FRMD5, FRMD8, FRMPD3, FSCN1, FSTL1, FTO, FTSJ3, FUBP1, FUBP3, FUS, FUZ, FXR2, FXYD1, FYN, FZD8, G3BP1, G3BP2, GABBR1, GALNT16, GALNT17, GALNT18,
GANAB, GAREM2, GART, GAS1, GAS6, GATB, GATD3, GCDH, GCSH, GDAP1L1, GDI1, GDPD5, GFAP, GFM1, GFM2, GFOD2, GFRA1, GGTA1, GHITM, GLDC, GLG1, GLIS3, GLO1, GLOD4, GLUL,
GLYR1, GMPR, GMPS, GNAL, GNAO1, GNAQ, GNB5, GNL2, GNL3L, GOLGA1, GOLGA2, GOLGA3, GORASP1, GPAT3, GPC2, GPC4, GPD2, GPHN, GPKOW, GPN1, GPR107, GPRASP3, GPRIN2, GPS1, GRAMD1B,
GRIA1, GRID1, GRIPAP1, GSPT1, GSTK1, GTF2B, GTF2E1, GTF2F1, GTF2I, GTF3C1, GTSE1, H1-2, H6PD, HADHA, HADHB, HARS1, HBS1L, HDAC9, HDGFL2, HDHD2, HDLBP, HECTD3, HEG1, HEPACAM, HIBADH,
HIGD1A, HIP1, HMBOX1, HMGB1, HMGCS1, HNRNPA1, HNRNPA2B1, HNRNPA3, HNRNPC, HNRNPD, HNRNPF, HNRNPH2, HNRNPH3, HNRNPK, HNRNPL, HNRNPM, HNRNPR, HNRNPU, HNRNPUL2, HOMEZ, HPS5, HS3ST1, HSD17B4, HSP90AA1, HSPA4,
HSPA8, HSPA9, HSPD1, HSPG2, HSPH1, HTATSF1, HTRA1, HUNK, IARS2, ICAM1, ID4, IDH2, IDH3A, IDH3G, IER3, IER5, IFFO2, IFT122, IFT140, IFT43, IFT81, IGF1R, IGFBP2, IGFBP3, IGFBP5,
IGFBPL1, IGHMBP2, IGIP, IGSF8, IGSF9B, IK, IKBKG, IL18RAP, ILF2, ILK, IMMT, INPP5F, IPO13, IRAG1, IRF2BP1, IRF2BPL, IRGQ, IRS2, ITGA1, ITGA7, ITIH5, ITPA, ITPK1, IVD, JAG1,
JAK3, JPH2, JPT2, JUN, KANK1, KANK2, KANK4, KAT7, KAZN, KCNA6, KCND1, KCNE5, KCNF1, KCNIP3, KCNJ10, KCNK1, KCNK10, KCNK2, KCNN3, KCTD10, KDM1A, KDM5C, KDR, KEAP1, KHDRBS1,
KIAA0232, KIAA0408, KIAA1549, KIF1A, KIF1B, KIF3A, KIF5C, KIFBP, KIFC3, KIRREL1, KIRREL3, KLC1, KLC2, KLC4, KLHDC10, KLHDC7A, KLHL21, KMT2B, KPNA2, KPNA4, KPNA6, KPNB1, KSR1, LAMA5, LAMC1,
LAMC2, LARP1, LARP1B, LARP7, LASP1, LATS2, LDHB, LETM1, LGI2, LHFPL4, LHX2, LIG1, LIMS2, LIX1L, LMOD1, LOC728392, LONP1, LONP2, LPIN3, LPP, LRCH1, LRPPRC, LRRC42, LRRC4B, LRRC59,
LRRC61, LRRC8C, LRRFIP1, LRRK1, LRRN2, LRSAM1, LRTM2, LRWD1, LSG1, LSS, LTBP3, LTV1, LUC7L, LUZP2, LY75, LYNX1, LYPD1, LYPLA2, LZIC, M6PR, MADCAM1, MAEA, MAFF, MAFK, MAGED1,
MAGED2, MAGEH1, MAP1A, MAP4K4, MAP7D1, MAPK10, MAPK8IP2, MAPKAP1, MAPRE1, MARCHF4, MARK3, MARS1, MATR3, MBD1, MCAM, MCC, MCCC1, MCCC2, MCM2, MCM3, MCM5, MCTP1, MDH1, ME2, ME3,
MED17, MED19, MED27, MEGF10, MEIS2, MELK, MEST, METTL16, MFN2, MFSD2A, MGAT5, MGLL, MGMT, MIB2, MICALL1, MICALL2, MICU1, MID1IP1, MIDN, MINDY3, MIS12, MISP3, MKLN1, MLC1, MLEC,
MLF2, MMP19, MMUT, MNS1, MORF4L2, MPDZ, MPP1, MRM3, MRPL22, MRPL39, MRPL46, MRPS22, MRPS34, MRPS6, MSANTD4, MSH2, MSH6, MSI1, MSN, MTA2, MTHFD1, MTHFSD, MTMR11, MTR, MTSS1,
MTSS2, MVP, MXRA8, MYEF2, MYH8, MYL6, MYL9, MYO10, MYO1E, MYOF, NAAA, NACC1, NACC2, NAP1L4, NAT10, NAXD, NBAS, NBR1, NCALD, NCAM1, NCAN, NCDN, NCKIPSD, NCOA1, NCOA4,
NDE1, NDRG1, NDRG2, NDRG4, NDST1, NDUFA9, NDUFS1, NDUFS3, NDUFS8, NDUFV1, NEBL, NECTIN2, NEDD4L, NEK11, NEK6, NEK9, NES, NF2, NFASC, NFAT5, NFE2L1, NFKB2, NFKBIA, NFKBIE, NHERF1,
NHLRC2, NIBAN2, NID2, NIFK, NIPAL3, NLGN3, NMNAT2, NMT1, NOCT, NOL6, NOL8, NOLC1, NONO, NOP2, NOP58, NOTCH3, NOVA2, NPAS3, NPR3, NR2E1, NRBP1, NRCAM, NRXN2, NSD2, NSFL1C,
NSG1, NSG2, NSUN2, NTN4, NTNG2, NTRK2, NUAK1, NUAK2, NUCKS1, NUCLEOLIN, NUDT21, NUP107, NUP50, NUP85, NUP93, NUP98, NWD1, NXN, NYAP1, OAT, ODAD3, ODF2, OGDH, OLFM2, OLIG1,
OPLAH, OSBPL3, OSBPL6, OSCP1, OTUD5, OXCT1, P2RY2, P3H2, PA2G4, PACSIN2, PAF1, PAFAH1B1, PAK1, PAK1IP1, PAK2, PAK3, PALLD, PALM2AKAP2, PALM3, PAPSS1, PARD3B, PARK7, PARP11, PARP3, PARVA,
PATJ, PAX6, PBX1, PBXIP1, PC, PCBP1, PCBP3, PCCB, PCDH1, PCDH10, PCDHB15, PCDHGB4, PCDHGC3, PCDHGC5, PCNA, PCNX3, PCSK5, PCSK6, PCYT1A, PDCD11, PDE1A, PDE1B, PDE3A, PDGFB, PDIA4,
PDLIM1, PDLIM2, PDLIM4, PDLIM5, PDLIM7, PDP1, PDPN, PDXK, PDZD2, PEA15, PEBP1, PELO, PEPD, PES1, PEX19, PFKFB3, PFKM, PFKP, PGK1, PGM1, PGM5, PHB1, PHC3, PHGDH, PHLDB1,
PHRF1, PICALM, PICK1, PIP4K2B, PKM, PLAAT3, PLAGL1, PLCB3, PLCD1, PLCD4, PLCXD1, PLEKHA7, PLEKHB1, PLEKHB2, PLEKHF1, PLEKHG2, PLEKHG3, PLIN3, PLPBP, PLPP1, PLRG1, PLS3, PLXNB2, PMPCA, PNMA8C,
PNPLA6, PNPLA7, POFUT1, POLD2, POLDIP3, POLR1A, POLR1E, POLR3B, POP4, POU3F3, PPA1, PPID, PPIL1, PPM1F, PPM1L, PPME1, PPP1R10, PPP1R12B, PPP1R21, PPP1R7, PPP2CA, PPP2R1A, PPP2R5E, PPP5C, PRC1,
PRDM16, PRDX5, PRELP, PREP, PREPL, PREX1, PRIM2, PRKAR1A, PRKCA, PRKCQ, PRKD1, PRMT7, PRNP, PRPF19, PRPF3, PRPF6, PRPF8, PRRC2A, PRRC2B, PRUNE2, PSAT1, PSD, PSMB5, PSMB6, PSMC2,
PSMC3, PSMC4, PSMC5, PSMD12, PSMD13, PSMD2, PSMD3, PSMD4, PSME3IP1, PSPC1, PTBP1, PTER, PTGES2, PTGFRN, PTGR2, PTPN11, PTPN14, PTPN21, PTPRF, PTPRJ, PTPRS, PTPRT, PTPRZ1, PUF60, PUM3,
PURB, PWP1, PWP2, PYCR2, QDPR, QNG1, RAB11FIP1, RAB22A, RAB31, RAB5C, RAB6B, RAB7A, RABGGTA, RAD23B, RAD54L, RANGAP1, RAP1GAP2, RAPGEF1, RAPGEF3, RARRES2, RASA3, RASL11A, RASL11B, RBFOX2, RBM10,
RBM19, RBM25, RBM28, RBM42, RBM5, RBSN, RCAN2, RCAN3, RCBTB2, REEP5, RETSAT, REXO4, RGL1, RGP1, RGS12, RGS16, RGS3, RGS8, RHOBTB2, RHOJ, RIC3, RIN1, RIOK1, RIOX2, RIPOR2,
RLIM, RMC1, RMDN3, RND1, RND3, RNF123, RNF4, RNF40, RNFT2, RNPS1, RPA1, RPA2, RPAP3, RPRM, RPTOR, RRP1, RSU1, RTL6, RTN1, RTN4IP1, RUSC2, RUVBL2, S100A11, S1PR3, SAE1,
SALL2, SAMD12, SAMD4A, SAMD5, SAMHD1, SAP18, SARAF, SARS2, SART1, SASH1, SBDS, SCAMP5, SCAP, SCG3, SCG5, SCLY, SCRIB, SCRN1, SCUBE3, SDC3, SDCBP, SDE2, SDHA, SEC22C, SEC23B,
SEC24C, SECISBP2, SEMA3B, SEMA3F, SEMA5B, SEMA6A, SEMA7A, SEPTIN11, SEPTIN4, SEPTIN8, SEPTIN9, SETD7, SF1, SF3A1, SF3B3, SF3B4, SFRP1, SFXN3, SFXN5, SGPL1, SH3BGR, SH3BP4, SH3BP5L, SH3PXD2B, SHB,
SHISA4, SHISA6, SIPA1L2, SIPA1L3, SIX3, SKIC2, SKIC8, SKP1, SLAIN1, SLC12A4, SLC12A8, SLC12A9, SLC16A2, SLC1A2, SLC20A2, SLC22A17, SLC22A23, SLC25A25, SLC25A3, SLC35D1, SLC35F1, SLC38A3, SLC39A11, SLC39A12, SLC39A6,
SLC41A2, SLC4A1AP, SLC4A2, SLC4A3, SLC4A4, SLC66A2, SLC7A1, SLC9A3, SLCO1C1, SLIT3, SLU7, SMAD3, SMARCA2, SMARCA4, SMARCAL1, SMARCB1, SMARCD3, SMC1A, SMC3, SMG5, SMNDC1, SMPD3, SMU1, SMURF1, SNAP47,
SNAPC1, SNAPC2, SND1, SNRNP200, SNRNP70, SNRPD1, SNW1, SNX11, SNX17, SNX19, SNX27, SNX32, SNX33, SOCS7, SORBS1, SORBS2, SORBS3, SORCS2, SORT1, SOX1, SOX7, SPARC, SPARCL1, SPEG, SPON1,
SPRED3, SPRING1, SPTAN1, SQLE, SRBD1, SRC, SRCAP, SRGAP2, SRGAP3, SRPK2, SRRT, SRSF1, SRSF3, SSB, SSR2, SSRP1, SSU72, ST6GALNAC2, ST8SIA2, STARD5, STARD8, STAT3, STEEP1, STIP1, STMN2,
STON2, STRIP1, STX1B, SUCLG1, SUGP1, SUOX, SUPT16H, SUPT5H, SUPT6H, SUPT7L, SURF6, SUSD6, SVOP, SWAP70, SYBU, SYDE1, SYNPO2, SYT11, SYTL2, TACC1, TACC3, TAF15, TAF6, TAF9B, TAGLN,
TAGLN2, TAPBPL, TARDBP, TARS2, TAX1BP1, TBC1D10A, TBC1D5, TBC1D9, TBCB, TBCD, TBL3, TCEAL3, TCEAL5, TCF25, TCHH, TDRD7, TEAD1, TFCP2L1, TFEB, TFG, TFIP11, TFPT, TGFB2, TGFBRAP1, THBS1,
THBS3, THNSL1, THOC1, THOC5, THRAP3, THSD1, THSD4, THUMPD3, THYN1, TIMP3, TJP1, TJP2, TKT, TLE3, TLN1, TLN2, TLR3, TMBIM6, TMEM127, TMEM201, TMEM245, TMEM37, TMEM59L, TMEM94, TMOD2,
TNC, TNFAIP1, TNIK, TNIP1, TNPO2, TNRC18, TNRC6B, TNS1, TNS3, TOM1, TOM1L2, TOMM40, TOP2A, TOP2B, TOP3B, TOR4A, TP53, TP53INP2, TPD52L2, TPI1, TPM1, TPM2, TPX2, TRABD2B, TRAM2,
TRAPPC9, TRIL, TRIM25, TRIM3, TRIM32, TRIM35, TRIM44, TRIM56, TRIM9, TRIOBP, TRIP6, TRMT2A, TRMT6, TRO, TRPC4AP, TSEN34, TSLIG3A, TSNAX, TSPAN9, TSPYL4, TSSC4, TTBK2, TTLL12, TTYH1, TUBA1A,
TUBA1B, TUBB2A, TUBB4B, TUBB6, TUFM, TULP3, TUT1, TVP23A, TWF1, TXNRD3, U2AF2, U2SURP, UACA, UBA1, UBE2N, UBE3B, UBE4A, UBL7, UBLCP1, UBQLN1, UBTF, UBXN4, UCKL1, UHMK1, UHRF1,
ULK3, UMODL1, UNC79, UPF1, UQCRC1, UQCRC2, UROD, USO1, USP10, USP19, USP39, USP4, USP5, USP54, UTP6, VAMP2, VANGL2, VAPB, VCAM1, VCL, VCP, VDAC1, VIM, VPS16, VPS18,
VPS28, VPS35L, VPS37A, VPS39, VPS4A, VPS51, VPS52, VSTM2A, VTI1A, VWA1, VWA3B, VWA8, WARS1, WDR1, WDR35, WDR46, WDR48, WDR6, WIPI2, WNK1, WNT7A, WSCD1, WSCD2, WWC1, XAB2,
XPNPEP1, XPO5, XRCC6, XYLT1, YAP1, YARS1, YIF1B, YLPM1, YWHAB, YWHAE, YWHAG, YWHAZ, ZBTB20, ZBTB4, ZBTB8B, ZC3H13, ZC3H18, ZC3H7B, ZCCHC18, ZHX3, ZMAT3, ZMYM3, ZNF207, ZNF326, ZNF423,
ZNF428, ZNF513, ZNF703, ZNF704, ZNFX1, ZSWIM8, ZWINT, ZYX
